# Docetaxel_NCI-H596

Organism: Homo sapiens
Source: Harmonizome dataset Tahoe Therapeutics Tahoe 100M Perturbation Atlas
Set type: drug perturbation
Association: gene-drug perturbation associations by differential expression of gene following drug perturbation
Measurement: gene expression by RNA-seq

Docetaxel perturbation in NCI-H596 cell line (Tahoe Therapeutics)

Increased expression (100):
MYO1E, PM20D1, HNRNPA2B1, VMP1, MYH9, LAMA4, FAT1, SMURF1, DSPP, MAP4K4, EHBP1, HMGA2, INTS6, NCOA3, HERC4, PLCB1, DDX60L, ASPH, AKAP13, FLNB, DST, COL5A2, ENAH, ELL2, IGFBP5,
ZSWIM6, LRBA, DSCAM, PRELID2, COL6A3, LRP1B, FLNA, SLK, CDH13, NAV1, EZR, PDLIM5, PITPNC1, ATXN1, RERE, RACK1, HNRNPU, ERC2, HNRNPC, MT2A, ASAP2, DSTN, VCL, LPP, CDH11,
HSP90AB1, ERBIN, ITGB1, THSD4, NFAT5, EXOC4, CD44, RBM39, RPL37A, EXT1, FMN1, SMAD3, EEF2, TEAD1, SQSTM1, IGFBP3, ACTN4, RABGAP1L, USP34, ANKRD12, EGFR, PCBP2, ABCF1, PARD3, RPS12,
LRRFIP1, LDHA, RPL23, RTN4, MYO5B, RPS6, CHST11, RPLP0, RPL19, RCOR1, TANC2, NR3C1, GBE1, GPHN, ANXA2, IMMP2L, CEMIP, PTMA, RPS19, NALF1, ACTG1, RNF213, PRRC2C, EIF1, DNAJC5

Decreased expression (100):
ROBO2, NKD1, SNX9, RPS16, VIM, ERO1A, IGF2, FNDC3B, PDE4D, PGK1, GNPDA1, CARD16, STAG2, DPP10, RPLP1, P4HB, LIMS1, ITGA6, RPL26, GAPDH, PPFIBP1, WASF2, CDC42BPA, RPLP2, MACF1,
KHDRBS1, NAV2, JMJD1C, TMSB10, ARID4B, PRKCA, KCNQ5, MAML2, SMYD3, BIRC6, FMNL2, RBM25, EFNA5, WSB1, PDE3A, DOCK4, CALM2, RABGEF1, SRRM2, SBF2, INHBA, MYOF, DOCK5, TENM3, ARHGEF12,
AKAP12, DLG1, HSPA5, P4HA1, FAM13A, KMT2C, PABPC1, CD55, LAMB3, AGAP1, TPT1, NAP1L1, NDRG1, COL6A1, PSD3, MED13L, UBE2E2, ARPC1B, RPL35A, MMAB, RPS8, RAB10, RORA, REV3L, MAML3,
DYNC1H1, NFIA, HSP90B1, RBPJ, CADM2, LMO7, ITGA2, ESYT2, ZBTB20, DCBLD2, TRIO, GPC6, GMDS, ASH1L, FN1, DDX1, MCL1, ADAMTS6, WDFY3, IFIT2, GOLGA4, TCF7L2, ENO1, TXNRD1, CUX1
